# Methylthiouracil_MIA PaCa-2

Organism: Homo sapiens
Source: Harmonizome dataset Tahoe Therapeutics Tahoe 100M Perturbation Atlas
Set type: drug perturbation
Association: gene-drug perturbation associations by differential expression of gene following drug perturbation
Measurement: gene expression by RNA-seq

Methylthiouracil perturbation in MIA PaCa-2 cell line (Tahoe Therapeutics)

Increased expression (100):
POTEF, DST, GBE1, DLG1, GPRC5A, FMNL2, NFAT5, ESYT2, P4HB, PABPC1, CD44, BNIP3L, P4HA1, TXNIP, ERO1A, SMG1, HSP90B1, ZDHHC14, EEF2, MYOF, HSP90AB1, EFNA5, CADM2, ENO2, TMSB4X,
PIAS2, ENO1, TNS3, SLC38A2, SERPINE1, MACF1, RAB7A, FNIP1, PTMA, TRIO, KCNMA1, RNF213, MBNL2, MLLT10, PRELID2, PGK1, HSP90AA1, ERRFI1, B2M, FTH1, SEMA3C, AGAP1, EPHA4, SERPINA3, HSPA9,
ANXA1, ZNF292, OGT, PLK2, SLK, HDAC9, KTN1, PKM, CSMD3, DYNC1H1, HILPDA, HELZ, CALR, DOCK11, GNPDA1, SPAG9, NDRG1, HLA-B, APP, WNK1, EZR, PODXL, UAP1, PTPRF, GLG1,
EPB41, DPYD, PTPRJ, YEATS2, KDM2A, LYST, HSPG2, MGAT5, TPM3, HOOK2, CCNL1, GNGT1, IMMP2L, GOLGA4, NFKBIA, TIMP2, HLA-A, ANKRD36, ATXN2, EIF2AK2, CLIP2, PDE8A, ERC1, PLIN2, HERC4

Decreased expression (100):
- TXNRD1 (thioredoxin reductase 1)
- TMSB10 (thymosin beta 10)
- MT2A (metallothionein 2A)
- TM4SF1 (transmembrane 4 L six family member 1)
- LOC112694756 (uncharaterized LOC112694756)
- TFPI (tissue factor pathway inhibitor)
- HSPA5 (heat shock protein family A (Hsp70) member 5)
- SLC4A7 (solute carrier family 4 member 7)
- STAT1 (signal transducer and activator of transcription 1)
- GAPDH (glyceraldehyde-3-phosphate dehydrogenase)
- WWTR1 (WW domain containing transcription regulator 1)
- MT1X (metallothionein 1X)
- SMURF2 (SMAD specific E3 ubiquitin protein ligase 2)
- ZBTB38 (zinc finger and BTB domain containing 38)
- ASAP1 (ArfGAP with SH3 domain, ankyrin repeat and PH domain 1)
- SPRY4 (sprouty RTK signaling antagonist 4)
- ITGB1 (integrin subunit beta 1)
- TMEM41B (transmembrane protein 41B)
- SERPINB9 (serpin family B member 9)
- SPRED2 (sprouty related EVH1 domain containing 2)
- RIGI (RNA sensor RIG-I)
- RPL23 (ribosomal protein L23)
- BCAR3 (BCAR3 adaptor protein, NSP family member)
- GCLM (glutamate-cysteine ligase modifier subunit)
- NFE2L2 (NFE2 like bZIP transcription factor 2)
- DNTTIP1 (deoxynucleotidyltransferase terminal interacting protein 1)
- BMERB1 (bMERB domain containing 1)
- ACTG1 (actin gamma 1)
- RGS4 (regulator of G protein signaling 4)
- SCD (stearoyl-CoA desaturase)
- THSD4 (thrombospondin type 1 domain containing 4)
- RPS6KA3 (ribosomal protein S6 kinase A3)
- ERCC6L2 (ERCC excision repair 6 like 2)
- EMP1 (epithelial membrane protein 1)
- EGR1 (early growth response 1)
- ZEB1 (zinc finger E-box binding homeobox 1)
- TPT1 (tumor protein, translationally-controlled 1)
- B4GALT5 (beta-1,4-galactosyltransferase 5)
- VCL (vinculin)
- SERPINB1 (serpin family B member 1)
- ARHGAP5 (Rho GTPase activating protein 5)
- CAPN2 (calpain 2)
- PLSCR1 (phospholipid scramblase 1)
- OSMR (oncostatin M receptor)
- ERCC1 (ERCC excision repair 1, endonuclease non-catalytic subunit)
- BZW1 (basic leucine zipper and W2 domains 1)
- HPCAL1 (hippocalcin like 1)
- AHNAK (AHNAK nucleoprotein)
- ARF1 (ARF GTPase 1)
- NEK10 (NIMA related kinase 10)
- CDCP1 (CUB domain containing protein 1)
- FERMT1 (FERM domain containing kindlin 1)
- ERBIN (erbb2 interacting protein)
- RAD21 (RAD21 cohesin complex component)
- RPLP1 (ribosomal protein lateral stalk subunit P1)
- TPTEP2-CSNK1E (TPTEP2-CSNK1E readthrough)
- FHL2 (four and a half LIM domains 2)
- FBXO11 (F-box protein 11)
- TRIM38 (tripartite motif containing 38)
- SGO2 (shugoshin 2)
- MAPK8 (mitogen-activated protein kinase 8)
- KIF14 (kinesin family member 14)
- RPL4 (ribosomal protein L4)
- ASPM (assembly factor for spindle microtubules)
- NPC1 (NPC intracellular cholesterol transporter 1)
- GPAT3 (glycerol-3-phosphate acyltransferase 3)
- ARHGAP29 (Rho GTPase activating protein 29)
- RNF168 (ring finger protein 168)
- RBBP6 (RB binding protein 6, ubiquitin ligase)
- RASAL2 (RAS protein activator like 2)
- CFLAR (CASP8 and FADD like apoptosis regulator)
- IFNGR2 (interferon gamma receptor 2)
- DNTTIP2 (deoxynucleotidyltransferase terminal interacting protein 2)
- HIF1A (hypoxia inducible factor 1 subunit alpha)
- TNPO1 (transportin 1)
- RRBP1 (ribosome binding protein 1)
- PMP22 (peripheral myelin protein 22)
- SCLT1 (sodium channel and clathrin linker 1)
- IL6ST (interleukin 6 cytokine family signal transducer)
- USP12 (ubiquitin specific peptidase 12)
- PDE10A (phosphodiesterase 10A)
- HDX (highly divergent homeobox)
- HMGB1 (high mobility group box 1)
- GPATCH8 (G-patch domain containing 8)
- CCDC190 (coiled-coil domain containing 190)
- SLC20A1 (solute carrier family 20 member 1)
- RPL35A (ribosomal protein L35a)
- WARS1 (tryptophanyl-tRNA synthetase 1)
- FAF2 (Fas associated factor family member 2)
- CUL1 (cullin 1)
- SDCCAG8 (SHH signaling and ciliogenesis regulator SDCCAG8)
- CENPF (centromere protein F)
- PNPT1 (polyribonucleotide nucleotidyltransferase 1)
- YBX3 (Y-box binding protein 3)
- CENPE (centromere protein E)
- NFKB1 (nuclear factor kappa B subunit 1)
- CASP4 (caspase 4)
- ETV5 (ETS variant transcription factor 5)
- ZBTB44 (zinc finger and BTB domain containing 44)
- KIF18B (kinesin family member 18B)
